# Sirolimus

Organism: Homo sapiens
Source: Enrichr library LINCS L1000 Chem Pert Consensus Sigs
Set type: genes differentially expressed after treatment with a drug or compound
Resource: https://maayanlab.cloud/sigcom-lincs/#/Download

Up-regulated or higher (241):
FCGBP, RABAC1, TMEM50A, GALC, TNIP1, ZSCAN18, MRPS16, TPP1, GRN, IRS1, MZT2A, THBS3, GABRP, TP53I3, HMGB2, R3HDM2, CHMP2A, SPOCK1, TFPI, CDK19, BTG1, PIM1, BRD8, MDK, HIGD2A,
ING4, QPCT, SLC2A10, FBXW4, PFDN5, NPIPA1, PDGFD, TCF4, SLC25A6, GAA, MARF1, ANKRA2, NPDC1, DEPTOR, CD55, SFRP1, SLC38A10, IGBP1, CALCOCO1, EIF4B, LXN, LEPROT, CTSA, PSIP1, ANO1,
CST1, TRIOBP, KLHDC2, CEP57, CCN2, YPEL5, GUSB, TRIM8, KLF7, CREBL2, EEF2, MNT, PRAF2, TMEM230, TMEM258, DUSP6, GPR137B, TMSB15A, MARCKS, ZNF217, TSPAN31, UXT, AKT3, NETO2, ATP5MC2,
FN1, LTBP2, GSN, BNIP3L, LRP10, FOXO4, C2CD5, DGLUCY, RPS25, SPATA20, PIGP, PNRC1, ASPM, PLEKHA5, KCNN4, TMEM140, FSTL1, ATXN1, KLHL24, CIRBP, F2R, MGLL, INHBB, PLSCR4, PGLS,
ID4, RNF130, PRKD1, THBS1, TXNIP, AKR7A2, CDC42EP3, PBXIP1, PAN2, IRS2, MTMR11, SLC35E2B, EFEMP1, TP53, FZD2, CCNG2, SCCPDH, SIRT5, PPDPF, COQ8A, PCMTD2, VCAN, LDOC1, AMIGO2, NOP53,
CRIP1, MYC, SPSB3, EIF3F, NAP1L1, CBX7, WDR45, POLD4, STMN1, PDK2, AMOTL2, HSPA2, OXA1L, TPM2, HMGA2, WDR13, IGF1R, EAPP, CTDSP1, EIF3L, FCGRT, WDTC1, ERBB2, HGSNAT, GABARAPL2,
NEDD9, PNMA2, DKK1, CCN1, PABPC3, SMAD3, FOXN3, PXMP2, PAPSS2, MDFIC, ARMCX2, CDK5RAP3, GPX4, ABCC3, LETMD1, ALCAM, ITGB5, TGIF1, ADGRG6, IFI6, BET1, CDKN1B, APOD, RPL36, PDCD4,
SH3BGRL, SORL1, DPYSL2, HDAC6, YIPF3, YPEL1, CEP68, NT5E, ALDH5A1, GOLGA8H, TUBA1A, GSTZ1, TRAPPC6A, INHBA, LBH, FRAT1, PLCB4, RPS27L, EIF2D, SYT17, CDIPT, HAUS4, HTATIP2, IL1R1, NBR1,
CXCL12, DUSP4, TFPI2, IRF9, CBLB, EFNA1, NDUFB1, CAMLG, ACTA2, HSD17B11, TST, HBP1, RAB40B, CAMK2N1, HDAC5, IFITM2, ALDH6A1, RGS10, TLE4, PIGV, RPS4Y1, IRF2, SLC24A1, CD200, CTSF,
CRIP2, PROM1, PIK3IP1, CCDC28A, HMMR, FBN2, ATP9A, DEPP1, TNFSF10, BAZ2B, SRPX, MPDZ, SNCA, KLF6, GOLGA8A, ORAI3

Down-regulated or lower (243):
IFRD1 HSPH1 GTPBP4 CCNE1 SLC25A46 UCHL5 DNAJC2 NIP7 ALDOC PGC SORD SDC2 THUMPD2 FASTKD5 FASTKD3 CXCL13 IDH3A CDC25A NUDT15 TMEM158 RRS1 HK2 HSPD1 BRIX1 GBP1
HSPA4L SRPRB SLC2A1 CD320 DDX10 INTS12 ACAT2 COPS4 NOLC1 MRTO4 DDX39A LCP1 DNTTIP2 SCARB1 FABP1 ACACA SLC7A5 NXT1 FAM162A PNP PIR LMO4 CCL20 AFP FGFR3
MCM10 GLRX2 PPP1R3C CXCL9 EBP PSMD11 HSPA14 ZC3H15 EED RCHY1 SRSF7 PSMA4 ACOT7 ARG2 DBI PEX3 TPD52 NME1 AGT ORC5 TUBA4A PNO1 CXCL8 SUCLA2 IDI1
PTRH2 PSME4 MLLT11 MAPK6 ABCD3 TIPIN YME1L1 FADS2 WDR12 SC5D ASNSD1 STIP1 CACYBP CDCP1 PELO MAK16 IPO5 NOL11 CENPX CCT2 ACSL3 SNRPA1 NOP56 PHGDH CDKN1A
AFG2B MAGEA3 CORO1C DNAJB1 TIGAR DHRS2 DDIT4 PSMD12 NOP2 TSLIG3A AMD1 PSMD14 PSAT1 TIMM17A ODC1 RRP15 NHERF1 MFAP4 HMGCS1 BYSL GAL EIF3J TRIAP1 WDR3 SLC19A2
JMJD6 NAT1 RAB5IF POLR3B RAE1 CHORDC1 TFRC PIK3R3 INSIG1 PMAIP1 RDH11 HSPA5 LSG1 FKBP14 LRP8 KLHL18 ETF1 ASNS TDG KAZN USP15 IL13RA2 DNM1L TFAM MAPKAPK5
PLTP TUBG1 GRWD1 GCLM NSDHL PPIF ITGAE TSR1 NMB AKR1C2 HSP90AA1 RRP1B MTPAP PSMG1 FASTKD1 ELOA ARPC5L PAK1IP1 ABCE1 TAP1 GUCY1A1 ATF3 DNAJA1 COPS2 MRPL42
PDSS1 GSPT1 CDC6 AIMP1 GEM MRPS30 NDUFAF4 CEBPG HSPE1 ENAH NOC3L GCH1 NAA15 PTP4A1 HSPB8 POLR3G KPNA2 NUP58 SHQ1 PLA2G2A EXOSC4 IDH1 DKC1 YRDC RNF6
MSMO1 IL1RN SQLE TCP1 ACLY ABCG2 DHCR7 LTF DDX21 NOP16 CYCS HIGD1A PPAT TMEM100 LRRC59 SRM MRPS12 SCD GRPEL1 EIF1AX ISG20L2 NEFH TOB1 SS18L2 SRP72
MMP12 DHCR24 BAG2 ATG101 FEN1 UCHL3 BNIP3 PRPF4 SCO2 CCDC86 DBF4 GNL3 ENOPH1 XPOT FASN POP7 MAGEA6 GGCT
